Organism: Homo sapiens
Source: Enrichr library LINCS L1000 Chem Pert
Set type: genes differentially expressed after treatment with a drug or compound
Resource: https://clue.io/

Up-regulated or higher (91):
- CAPZA2 (capping actin protein of muscle Z-line subunit alpha 2)
- SH3BP5 (SH3 domain binding protein 5)
- INTS3 (integrator complex subunit 3)
- CCND1 (cyclin D1)
- ARHGEF15 (Rho guanine nucleotide exchange factor 15)
- MVB12B (multivesicular body subunit 12B)
- DECR2 (2,4-dienoyl-CoA reductase 2)
- ATP11A (ATPase phospholipid transporting 11A)
- BMP7 (bone morphogenetic protein 7)
- CARMIL1 (capping protein regulator and myosin 1 linker 1)
- SYNGR3 (synaptogyrin 3)
- ADRA2A (adrenoceptor alpha 2A)
- ASB4 (ankyrin repeat and SOCS box containing 4)
- ARHGEF3 (Rho guanine nucleotide exchange factor 3)
- ADRB3 (adrenoceptor beta 3)
- CD81 (CD81 molecule)
- LGI1 (leucine rich glioma inactivated 1)
- ASXL2 (ASXL transcriptional regulator 2)
- DCAF11 (DDB1 and CUL4 associated factor 11)
- TBL1Y (transducin beta like 1 Y-linked)
- AASS (aminoadipate-semialdehyde synthase)
- HRC (histidine rich calcium binding protein)
- CDKN2D (cyclin dependent kinase inhibitor 2D)
- IL21R (interleukin 21 receptor)
- CCDC59 (coiled-coil domain containing 59)
- DDIT4 (DNA damage inducible transcript 4)
- CDHR1 (cadherin related family member 1)
- NPBWR2 (neuropeptides B and W receptor 2)
- HEMK1 (HemK methyltransferase 1, mitochondrial release factors N(5)-glutamine)
- COPZ2 (coat protein complex I subunit zeta 2)
- CLN3 (CLN3 lysosomal/endosomal transmembrane protein, battenin)
- MYLK (myosin light chain kinase)
- ITGB3 (integrin subunit beta 3)
- COL1A1 (collagen type I alpha 1 chain)
- APOE (apolipoprotein E)
- EPS8 (EGFR pathway substrate 8, signaling adaptor)
- AP1M2 (adaptor related protein complex 1 subunit mu 2)
- HADHA (hydroxyacyl-CoA dehydrogenase trifunctional multienzyme complex subunit alpha)
- KIRREL1 (kirre like nephrin family adhesion molecule 1)
- CCHCR1 (coiled-coil alpha-helical rod protein 1)
- ATG9A (autophagy related 9A)
- IDH3A (isocitrate dehydrogenase (NAD(+)) 3 catalytic subunit alpha)
- BOP1 (BOP1 ribosomal biogenesis factor)
- CDC40 (cell division cycle 40)
- MYO1F (myosin IF)
- CEP97 (centrosomal protein 97)
- HLF (HLF transcription factor, PAR bZIP family member)
- CASKIN2 (CASK interacting protein 2)
- ANO1 (anoctamin 1)
- LYRM1 (LYR motif containing 1)
- AMDHD2 (amidohydrolase domain containing 2)
- HNF4G (hepatocyte nuclear factor 4 gamma)
- VAV3 (vav guanine nucleotide exchange factor 3)
- RBCK1 (RANBP2-type and C3HC4-type zinc finger containing 1)
- PROS1 (protein S)
- GNAI3 (G protein subunit alpha i3)
- CACNG5 (calcium voltage-gated channel auxiliary subunit gamma 5)
- FZD1 (frizzled class receptor 1)
- AKT1 (AKT serine/threonine kinase 1)
- CDKN1C (cyclin dependent kinase inhibitor 1C)
- ANKRA2 (ankyrin repeat family A member 2)
- NOTCH1 (notch receptor 1)
- RBMX (RNA binding motif protein X-linked)
- EP300 (EP300 lysine acetyltransferase)
- DNAI2 (dynein axonemal intermediate chain 2)
- ANO2 (anoctamin 2)
- DNASE1L1 (deoxyribonuclease 1 like 1)
- C11orf71 (chromosome 11 open reading frame 71)
- ALDOB (aldolase, fructose-bisphosphate B)
- ACO2 (aconitase 2)
- BMP3 (bone morphogenetic protein 3)
- CREB3L1 (cAMP responsive element binding protein 3 like 1)
- RAC2 (Rac family small GTPase 2)
- PTK2B (protein tyrosine kinase 2 beta)
- AURKB (aurora kinase B)
- RNF34 (ring finger protein 34)
- EDEM3 (ER degradation enhancing alpha-mannosidase like protein 3)
- ANKRD12 (ankyrin repeat domain 12)
- OGT (O-linked N-acetylglucosamine (GlcNAc) transferase)
- VAMP3 (vesicle associated membrane protein 3)
- PMP22 (peripheral myelin protein 22)
- XYLB (xylulokinase)
- BATF (basic leucine zipper ATF-like transcription factor)
- ATP5F1D (ATP synthase F1 subunit delta)
- INVS (inversin)
- IKBKB (inhibitor of nuclear factor kappa B kinase subunit beta)
- CACNG4 (calcium voltage-gated channel auxiliary subunit gamma 4)
- ARHGAP28 (Rho GTPase activating protein 28)
- CCDC25 (coiled-coil domain containing 25)
- P2RY14 (purinergic receptor P2Y14)
- OAT (ornithine aminotransferase)

Down-regulated or lower (32):
- ADCY9 (adenylate cyclase 9)
- ALDH3A2 (aldehyde dehydrogenase 3 family member A2)
- AOX1 (aldehyde oxidase 1)
- AP3S2 (adaptor related protein complex 3 subunit sigma 2)
- APOC1 (apolipoprotein C1)
- ATP5MJ (ATP synthase membrane subunit j)
- BAD (BCL2 associated agonist of cell death)
- CASP7 (caspase 7)
- CDK9 (cyclin dependent kinase 9)
- CHL1 (cell adhesion molecule L1 like)
- COA1 (cytochrome c oxidase assembly factor 1)
- COPB2 (coat protein complex I subunit beta 2)
- COPS8 (COP9 signalosome subunit 8)
- CPE (carboxypeptidase E)
- CPSF7 (cleavage and polyadenylation specific factor 7)
- CUL4B (cullin 4B)
- DOCK9 (dedicator of cytokinesis 9)
- ETF1 (eukaryotic translation termination factor 1)
- FAM135A (family with sequence similarity 135 member A)
- FTSJ1 (FtsJ RNA 2'-O-methyltransferase 1)
- FUT6 (fucosyltransferase 6)
- GFRA3 (GDNF family receptor alpha 3)
- GYG2 (glycogenin 2)
- IQGAP1 (IQ motif containing GTPase activating protein 1)
- JUN (Jun proto-oncogene, AP-1 transcription factor subunit)
- NPRL3 (NPR3 like, GATOR1 complex subunit)
- OXA1L (OXA1L mitochondrial inner membrane insertase)
- PPP2R5D (protein phosphatase 2 regulatory subunit B'delta)
- PRKACA (protein kinase cAMP-activated catalytic subunit alpha)
- RAD50 (RAD50 double strand break repair protein)
- SPAG7 (sperm associated antigen 7)
- TIMCC (TIM double twin CX3C motif chaperone)

Gene list: CPC006 SW948 6H-BRD-K66792149-11.1
